CPC016 A375 6H-irinotecan hydrochloride trihydrate-10.0
Homo sapiens, Enrichr library LINCS L1000 Chem Pert

Set type: genes differentially expressed after treatment with a drug or compound
Resource: https://clue.io/

Up-regulated or higher (128):
ABCA5 ABCA6 ADAMTS7 ADCYAP1 ADH5 AGO2 AKR1B1 ALDH18A1 ALOX5AP AMDHD2 ANXA11 AP2S1 APOE APOO APOOL AQP1 ARID5B ARL4A ARL8B ARMC1 ASB1 ASH1L ASPA ATP11A ATP1A1
ATP2B3 ATP2C1 ATP6V1F ATXN10 AURKA B4GALT4 BAP1 BCLAF1 BCR BNIP3L C6orf62 CALU CARMIL1 CBLL1 CCDC177 CCL25 CD44 CENPS CEP135 CEP83 CHD8 CHMP4A CLEC16A COPZ2 CYP4A11
DCUN1D4 DDB2 DGCR11 DGCR6L DHRS7 DICER1 DIPK2B DNAAF2 DNAJC24 DOCK9 DPM2 DR1 DSG2 EGFR EIF4E EIF4E2 ELAC2 ELAVL2 EMC7 ENC1 EPS8 FGFR2 FMO2 FOXC2 FZD3
GAA GALNT2 GCFC2 GLP1R GNL3L GPR107 GPR22 GPRC5C GYS1 HEMK1 HLF HNF4G HOMER2 HSF1 HYMAI ITGB3 ITGB3BP ITM2B JPT2 KIF18B KRT4 LAP3 MPC2 MTERF3 NABP1
NOS3 NOSIP NR0B1 NR0B2 NR1H2 NR2F6 NXT1 P4HTM PHKB PWP1 RARB SHB SMC1A SMNDC1 SPEN STXBP1 SYK TAF1A TCERG1 TNK2 UBE2C UBQLN2 UGCG UTP14A XBP1
ZNF148 ZNF287 ZNF91

Down-regulated or lower (62):
- ABCC8 (ATP binding cassette subfamily C member 8)
- AKIRIN2-AS1
- AKR1A1 (aldo-keto reductase family 1 member A1)
- ALDH9A1 (aldehyde dehydrogenase 9 family member A1)
- ALDOA (aldolase, fructose-bisphosphate A)
- ANXA2P1 (annexin A2 pseudogene 1)
- ANXA2P2 (annexin A2 pseudogene 2)
- ARHGAP33 (Rho GTPase activating protein 33)
- ASB1 (ankyrin repeat and SOCS box containing 1)
- ASF1A (anti-silencing function 1A histone chaperone)
- ATP5MJ (ATP synthase membrane subunit j)
- CASKIN2 (CASK interacting protein 2)
- CCNC (cyclin C)
- CD47 (CD47 molecule)
- CENPE (centromere protein E)
- CHML (CHM like Rab escort protein)
- CLEC1B (C-type lectin domain family 1 member B)
- CNIH1 (cornichon family member 1)
- COL10A1 (collagen type X alpha 1 chain)
- CRYBB1 (crystallin beta B1)
- CUL9 (cullin 9)
- DAXX (death domain associated protein)
- DEFB1 (defensin beta 1)
- DENR (density regulated re-initiation and release factor)
- EGFR (epidermal growth factor receptor)
- EIF2B3 (eukaryotic translation initiation factor 2B subunit gamma)
- FRMPD4 (FERM and PDZ domain containing 4)
- GFI1B (growth factor independent 1B transcriptional repressor)
- GPATCH3 (G-patch domain containing 3)
- GPRASP3 (G protein-coupled receptor associated sorting protein family member 3)
- GRIN1 (glutamate ionotropic receptor NMDA type subunit 1)
- GTF2A1 (general transcription factor IIA subunit 1)
- HBB (hemoglobin subunit beta)
- HFE (homeostatic iron regulator)
- HGF (hepatocyte growth factor)
- HROB (homologous recombination factor with OB-fold)
- IQSEC3 (IQ motif and Sec7 domain ArfGEF 3)
- ITGA2 (integrin subunit alpha 2)
- KCND3 (potassium voltage-gated channel subfamily D member 3)
- LINC01565 (long independently transcribed non-coding RNA 1565)
- LSR (lipolysis stimulated lipoprotein receptor)
- METTL4 (methyltransferase 4, N6-adenosine)
- MYO10 (myosin X)
- NOC2L (NOC2 like nucleolar associated transcriptional repressor)
- NPRL2 (NPR2 like, GATOR1 complex subunit)
- OXCT1 (3-oxoacid CoA-transferase 1)
- PPP1R15A (protein phosphatase 1 regulatory subunit 15A)
- RFPL2 (ret finger protein like 2)
- RPAP1 (RNA polymerase II associated protein 1)
- RPL18 (ribosomal protein L18)
- RPN1 (ribophorin I)
- SERPINB13 (serpin family B member 13)
- SIKE1 (suppressor of IKBKE 1)
- SPDL1 (spindle apparatus coiled-coil protein 1)
- SSTR3 (somatostatin receptor 3)
- ST8SIA2 (ST8 alpha-N-acetyl-neuraminide alpha-2,8-sialyltransferase 2)
- ZNF783 (zinc finger protein 783)
- ZNF787 (zinc finger protein 787)
- ZNF79 (zinc finger protein 79)
- ZNHIT2 (zinc finger HIT-type containing 2)
- ZNHIT3 (zinc finger HIT-type containing 3)
- ZNHIT6 (zinc finger HIT-type containing 6)
